Organism: Homo sapiens
Source: Enrichr library RNAseq Automatic GEO Signatures Human
Set type: genes differentially expressed between conditions of a GEO RNA-seq study

Up-regulated or higher (250):
ADI1, AGA, AIFM2, AKAP3, AKIRIN2, ALDH1A3, AMFR, AMOTL2, ANKRD33B, ANXA7, ARHGAP28, ARL4C, ATAD1, ATF3, B3GALNT1, BACE1, BMP4, BRD9, BST2, C1orf198, C5orf22, C6orf62, CARD11, CCN1, CCN2,
CCNJ, CD44, CDCA7L, CDKN2AIP, CECR7, CHST15, CIB2, CKAP4, CLCN6, CNIH3, COX20, CPLANE1, CPNE1, CPS1, CRIM1, CRY1, CSRNP2, CSRP1, CSTF2T, CTSZ, CYP1B1, CYP2E1, CYP51A1, DDR2, DDX19B,
DEMA1, DHRS2, DIMT1, DNAJA2, DRC11, DSEL, DSG2, DTD2, DTX4, DUSP26, DUSP4, EFEMP1, ELOVL5, EMC3-AS1, EPDR1, ERAP2, ERLEC1, ETNK1, ETV5, EZR, FABP5, FAM111A, FAM111B, FAM120C, FGFR2,
FHOD3, FLI1, FLRT2, FLVCR1, FOSL1, FOSL2, FOXC2, FRMD6, FSTL1, GAB2, GALNT13, GBGT1, GDF6, GET1, GFRA1, GLT1D1, GPC5, GPR156, GPR37, GPRC5A, GUSB, H3C14, H3C15, HSD17B12, HSPB8,
IDS, IER3, IFIH1, IFT57, IGFBP3, IMPDH2, ITGAV, JADE1, JAG1, KCNK2, KLHL42, KMT5A, KRABD5, KRT17, L3HYPDH, LANCL2, LBH, LIFR, LMLN, LONRF2, LPIN2, LRIG3, LRRC7, LY6K, MAFF,
MANEAL, MAOA, MAP1LC3B, MAP3K12, MAP6, MAP6D1, MARS1, MBTPS1, MBTPS2, MCL1, MGAT2, MME, MMP16, MR1, MRAS, MRPS30, MSMO1, MTMR12, MYEF2, MYL6, NACAD, NADK2, NAF1, NDST2, NEDD9,
NEU1, NTF3, NUDT4, OAS3, OPN3, OPTN, PAIP1, PAQR3, PARL, PARP14, PAX7, PBK, PCDHGB5, PDP2, PLXNA2, PRKG1, PTCHD1, PTGFRN, PTPRE, PXDN, RAB32, RAB5A, RAD1, RAP2B, RBP7,
RFLNA, RHBDD1, RHNO1, RND2, RND3, RNF138, RNF19B, RPL12P14, RPRD1B, RRAGA, S100A16, SALL3, SAP30, SCCPDH, SELENOP, SERPINB8, SFXN2, SIRT1, SLC12A4, SLC13A3, SLC16A9, SLC25A24, SLC2A10, SMARCA1, SMNDC1,
SNRPA1, SPIN4, SPRY2, STAMBP, SULF2, SURF1, SYT11, TBCK, TBX18, TERF2IP, TLCD3A, TMBIM1, TMED4, TMEM192, TMEM231, TMSB4X, TNNC1, TOR1A, TRABD2A, TRIB2, TRIM59, TRMT1L, TRO, TRUB1, TSC22D2,
TTC8, TXNL4B, UCP2, USP11, VAMP1, VCL, VSTM4, WSB1, WT1, XYLB, YPEL4, ZC2HC1A, ZCCHC12, ZDHHC4, ZFR, ZNF200, ZNF26, ZNF275, ZNF334, ZNF622, ZNF726, ZNF730, ZNF804A, ZNF853, ZNF880

Down-regulated or lower (250):
ABCB1, ABHD17B, ABITRAM, ADAMTS20, ADARB2, ADGRG2, AK3, ALAD, ALDH1B1, ALG1L1P, ANKS6, ANO4, ANP32B, ANXA6, APBA1, ARHGAP8, ARHGEF39, ASAH2B, ASIC1, ASRGL1, ATP6V1G1, AUH, B4GALT1, BAG1, BNC2,
BRD10, BSPRY, BTNL9, C9orf40, CAAP1, CARNMT1, CDC27P1, CDC45, CDK5RAP2, CDKN2B, CDO1, CENPP, CEP15, CEP78, CGA, CHCT1, CHEK2, CHRNA9, CKS2, CLTA, CLTCL1, CNTNAP2, CNTNAP3B, COL14A1, COL4A6,
CORO2A, CORO2B, CPM, CPT1A, CRIP3, CTNNAL1, CTSB, CYB561, DAAM2, DAPK1, DCAF10, DCAF12, DCTN3, DENND4C, DEPDC5, DMAC1, DMRT2, DNAJB5, EBF1, ECPAS, ELP1, ENPP2, EPB41L4B, EPHA7, ERP44,
FAM27E3, FAM81A, FANCC, FANCG, FBH1, FBXO10, FBXW2, FKBP15, FLRT3, FSD1L, FXYD6, GBA2, GLDC, GNAQ, GNE, GNG10, GOLM1, GPRIN3, GRHPR, GRK3, HAUS6, HEY1, HSDL2, HSPA1A, IFI27L1,
INIP, INVS, ISCA1, JAK2, KDELR3, KIAA0319, KIAA1549L, KIAA1958, KIF24, KLHL41, KYAT1, L3MBTL2, LAMC3, LARP4B, LPAR3, LSAMP, LXN, LZTFL1, MAP1A, MAP2K6, MCC, MEGF9, MELK, MISP, MLLT3,
MPI, MRPL50, MT1F, MTAP, MYO5C, MYORG, MYRF, NANS, NCBP1, NEK6, NELL2, NFX1, NIPSNAP1, NIPSNAP3A, NMNAT2, NQO2, NR6A1, NUDT2, OPA3, OR7E12P, PALM, PALM2AKAP2, PARVB, PCYOX1L, PGAP4,
PGCKA1, PI4KA, PIAS3, PIGO, PLIN2, PRKCB, PRKCH, PRPF4, PRSS12, PSIP1, PTAR1, PTBP3, PTPN3, PTPRD, QNG1, RABGAP1, RAD23B, RAMP1, RAP2A, RCL1, RECK, RGP1, RGS3, RP11-255H23.2, RP11-392E22.9,
RPS6, RUNDC3B, S1PR3, SCN9A, SECISBP2, SEMA4D, SEPTIN3, SFRP1, SH3RF2, SHISA2, SIGMAR1, SIRAL2, SLC1A1, SLC25A48, SLC31A1, SLC44A1, SLC6A6, SMARCA2, SMC5, SNAPC3, SNU13, SNX30, ST7, STOM, STOML2,
STRBP, STT3B, SVEP1, SYK, SYPL2, TACC2, TCN2, TDRD7, TEX10, TJP2, TLE4, TLN1, TMEM108, TMEM184A, TMEM216, TMEM220, TMEM245, TMEM268, TMEM38B, TOMM5, TOX3, TRIM32, TSSC2, TSTD2, TUT7,
TXN, UBAP2, UBE2R2, UBQLN1, UHRF2, UNC13B, USH1C, VAMP8, VAV1, VPS13A, VRK3, WDFY2, WDR37, WI2-1896O14.1, ZBTB5, ZBTB6, ZDHHC11, ZFAND5, ZHX3, ZMYND11, ZNF454, ZNF528, ZNF589, ZNF618, ZNF660

Set: Rap2 Mediates Mechanotransduction Hippo GSE98547 3
Study: GSE98547
